Gene list: BRD-K45022385
Species: Homo sapiens
Database: Harmonizome dataset LINCS L1000 CMAP Chemical Perturbation Consensus Signatures
Set type: small molecule perturbation
Association: gene-small molecule associations by differential expression of gene following small molecule perturbation
Measurement: gene expression by L1000 assay

Increased expression (274):
PPWD1, DNAJC7, MS4A2, POLR1HASP, NUP205, TNPO3, NMBR, KIF5B, CAPN6, HNRNPA1, SLC35B1, POLR2C, GLYR1, NCK1, ING4, MMP26, GSTK1, CENPC, DHX35, PIGG, DYNC1LI2, NFX1, TAS2R14, MTO1, IFNA16,
AQR, CNPY2, TAP2, IFNA10, XCR1, AGK, UTP25, SENP7, MYLIP, TCERG1, INTS9, GOLGA6A, ACSM3, CYP2B6, OR1E1, HARS2, CYLC1, AP3B1, TFG, CHCHD3, HOXA11, ZNF75D, TFCP2, FAM114A1, DNAI4,
ZSCAN32, DDX23, PSMD11, PCCB, MYCBP, ZBTB33, ERCC4, NFS1, DNAJC9, PRDM4, FKBP2, ABI3BP, EOLA2-DT, LGR5, KIR2DL4, ECI2, PGGT1B, TBC1D19, SAXO6, ABCD2, BRD2, TCTN3, PPEF2, IQCH, SEC14L5,
NDUFS4, LAX1, PTPRC, OR2B6, ZNF516, MELK, CHEK1, TMEM39B, JCHAIN, QTRT2, DCTD, ADAMTS6, EDRF1, TAPBPL, HEY2, TIMELESS, ZBTB14, LUC7L2, RPS11, IFNA14, GP6, IFNA4, ZNF695, ICE2, HNRNPA0,
PNISR, PELO, EZH2, INCENP, RFX5, ZCCHC4, TMEM144, ADAM28, NDUFB2, RTCA, DERA, NR1H3, TAS2R8, MRPL16, MED17, IFT81, TEX15, MCF2L2, FAM149B1, GNAQ, TCF12, ERAP2, IFNA7, ZNF154, CCKAR,
CHST11, RPAP3, PUM1, USP29, RAB3GAP1, TUBB1, GNA11, HTN1, VCPIP1, SCN11A, RSRC2, FBXO38, PDE6B, HNRNPA3P1, HDAC3, KNTC1, GTF2A2, EPN3, TMEM186, LIMCH1, TASOR2, CDK2, DYRK2, SALL1, NECAP2,
CHAD, DCAF1, SECISBP2, FRK, TRIM48, CYP7A1, NDUFA1, UPF3A, MECOM, TMPO, NUP98, CZIB, ZKSCAN8, RBM19, OLAH, CALCA, NEB, IFNA17, CTAGE1, PHIP, ZNF814, NEIL3, LGSN, RPL36AL, POLA1,
NASP, KRTAP4-7, RBMS1, BTN2A2, FN3KRP, IL33, SLC25A38, OR7E24, CD63, LINC00115, ATP1B1, FASLG, GS1-600G8.3, TIAM2, CUL1, CENPI, EDEM1, ITPRID2, DCTN4, PRORP, AGTR2, CHRNA1, ARHGAP19, JAK2, BPESC1,
NEK9, ABCG2, SMG8, RPL11, NSMCE4A, ADD3, AHCYL2, KIF20A, ZNF835, VPS50, ZNF227, SEC61B, MAPK14, ZBTB35, SERPINB4, RET, LITAF, ZNF767P, XPOT, DLG1, PGAP3, RPS6KA5, CBLIF, MED1, LRP5L,
GJA4, KHDC4, GNAT3, MRPS30, CTNNA1, EDN3, MAPRE1, TMX2, COBL, TTC17, MROH9, P2RY14, HBZ, TSC22D1, HHEX, NTS, POT1, ZCCHC8, TUT4, HLA-DOB, KLRK1, FOXF1, MANEA, TLR3, GTF3C3,
ARHGAP25, TEX12, PDIA4, MRPS18B, MEFV, ARSB, UBE2I, TNP2, HLA-DRB6, MEOX1, CFAP68, ZNF280A, LMO2, SNIP1, ERCC5, TBX3, PLEKHA1, FRYL, ATP8B4, CYP24A1, BMS1, TLL1, APTX, ADAMTSL3

Decreased expression (247):
LZTS3 ENTPD6 PYGB SBF1 PAK6 PELP1 MYBL2 GRK6 GSTM2 SPTBN2 SLC12A5 MYT1L DUSP9 GSTM1 DCAF4 ARHGAP4 YBX2 LRP3 TRIB1 ALS2CL TMPRSS2 HPCAL4 KIF21B DBNDD1 FANCA
SPSB1 HP TOP6BL BIK ARID5A MEGF6 MAZ DHPS ITPK1 ATP2B2 JAG1 CACNG4 TNP1 RIMS3 IQSEC1 RRAGD DDRGK1 SH3GL1 OR10H1 PIN1P1 PINLYP PYY2 FNDC4 SPATA2L S100A5
NPY CACNB4 ACTL6B SCN3B MIR124-1HG ZC3H3 PDGFA CEBPA TAGLN MAN2B1 EGR1 SASH3 TANC2 PLK3 HTR5A FURIN DLGAP4 MAP3K3 DMTN POMT2 CCN5 ACTL7B SNCB DMRT1 VAX2
PLA2G2A BCL2L1 PCIF1 TNIP1 LIN7A COLGALT1 SCN2A CSNK2A1 PITPNB CSK EBI3 CLIP2 GPC1 COMP SH3GLB2 ACVR2A R3HDM4 S100G SBNO2 GIPC1 SMG5 LDHA FAM3C TCEAL4 CEND1
SYN1 ZNF358 OPLAH RECQL5 CDH16 DUSP26 HKDC1 TREM1 SLC35C1 DPEP1 ETFB MKKS AOX1 PLPPR2 NCS1 NOP56 HR FUT6 PNPLA6 MAPT CACNB1 AEBP1 CLIC3 MYBPC3 PHF7
PDLIM7 TMX4 DZANK1 FOXK2 PANK2 SYT5 SLC1A5 HDHD3 SPI1 GYG1 LILRB3 LIMD2 TMEM74B TBC1D10B WDR62 CC2D1A SH2B2 DYRK1B AP5Z1 NADK PACS1 NDRG1 TNFRSF4 DEAF1 NOP14-AS1
PHLDA2 ZBTB48 ERI3 TM4SF5 SLC8B1 TRIP10 HOXB13 ODF1 EHD1 KIF1C SLC22A8 MGAT1 DPYSL2 EMX1 LOXL1 STMN4 PTPRA PSMG1 CDS2 IFNGR2 GRIN1 FOSL2 SHC3 DPYSL3 RSPH6A
NSMF OSBPL2 SOCS7 ATP13A2 PHTF2 ZNF821 DKKL1 ZC2HC1A HNF4A KRT23 ACSL1 COL11A1 ARPC4 NCF1C BGN CELSR3 PIM1 IRF3 PLA2G15 ZNF337 SH3BP2 GRIK5 GET1 C1orf159 FSTL3
TERT KCNK10 P2RX2 KLK1 DHX34 NPR1 TASP1 PPP3CB IRF7 HECTD3 NDST3 RAB17 LCN2 PKN1 KRI1 PITX3 HPD PTGER1 CPTP IGLL1 NRXN2 PDGFB PLXNB1 XAB2 KMT2B
ZBTB7B TAX1BP3 CAMSAP2 KCNQ1DN HIVEP2 EGR3 HOXC8 CRMP1 VPS51 AHSP NFKBIB DCAF15 RBFOX1 PDXK TNK2 TCL1A SUSD4 NOS1AP MAPKAPK3 IFNAR2 MNMIP1 SIM2
